Gene set: Cd45 Groups Hydrodynamic Transfections GSE120163 1
Species: Mus musculus
Database: Enrichr library RNAseq Automatic GEO Signatures Mouse
Study: GSE120163
Set type: genes differentially expressed between conditions of a GEO RNA-seq study

Up-regulated or higher (250):
H2-Q4, Pdcd1lg2, Trav6n-7, Grk5, Gm3355, Ifi205, C1qtnf6, Tnfsf13b, Relb, Tppp3, Gm2a, Hnrnpa3, Gm12416, Impa2, Nupr1, Hdc, Zfp988, Herc6, Zbp1, Rnaseh2c, Slc16a3, Ier2, Lmo4, Nfkbib, H2-Q6,
Adora2b, Otof, H2-Ab1, Gm10175, Edn1, Nadk, Gm13394, Ly6i, Lipe, Ctdnep1, Rbm8a, Egr2, Pygo2, Kazald1, Ptgir, Gbp5, Imp3, Vipr2, Gpr35, Fndc5, Gm4332, Ndufa13, Serpina3f, Il2rg, Cox6a1,
Procr, Fen1, Ccdc88b, Rpl17-ps10, Smpdl3b, Ube2l6, Galnt9, Ogfr, Nxpe4, Wnt6, Atp5l-ps2, Hmcn2, Metrn, Trav6d-7, Cish, Irgm1, Tap1, Bri3bp, Actg-ps1, Ly6a2, Ifit1, Stat1, RP24-459A4.4, Olr1, Krt80,
Phf11b, Sh3pxd2b, Gm43302, Hnrnpm, B2m, Anpep, Nudc, Phf11a, Haus8, Tpi1, Igtp, Ccrl2, Nfkb2, Lgals7, Mbp, Fam131b, Polr1h, Eno3, Tfeb, Atp1a3, Cebpb, Ms4a4a, Slc2a6, Ms4a4c, Rnf19b,
Dram1, Hirip3, Arhgef37, Gm5764, Gm7150, Itgax, Cdk2ap2, Irak3, Gbp10, Unc5c, Ifi206, Tap2, AW011738, Rbpj, H2-Eb1, Clcn7, Prdx5, Gpr33, Alms1-ps2, Sh3bp1, Nod2, Creb5, Mmp14, Ca2, Batf2,
Tkt, Xcr1, Cdt1, H2-Aa, Cxcl10, Snx20, Tmprss11b, Gm10481, C3, Csrnp1, Mapkapk2, Serpinb10, Bcl2a1a, Gm12185, Timeless, Gm13123, Marcksl1, Gpr141, Gm13882, Elp5, Sema4a, Gp6, Gm7336, Gm10108, Gm10073,
Nat8l, Trav6-3, Isg15, Vdr, Ace, Creld2, Hpse, Gadl1, Cd74, Gm14760, Gpr132, Rem1, Parp11, Cox4i2, Aplnr, Napsa, Mybl2, Fbl, Pfkl, Tlr11, Socs1, Irgm2, Ptpro, Cd177, Gbp3,
Sod2, Hnrnpab, Cxcl9, Mcm3, Mvd, Samhd1, Ung, H2-DMb1, Mif, Gm9522, Tspan33, Tlr9, Gm10335, Gm9294, Tifab, Cyp4f18, Serpina3g, Aldoa, Sh3bgrl3, Ly6c2, Acod1, Gm10268, H2bc24, Gm11263, Rpl10-ps3,
Prkcd, Tomm6, Rpl27-ps1, Cfb, Gm14150, Mns1, Ciita, Ceacam19, Tgtp2, Ifi211, Mcemp1, Mthfd2, Arhgef10l, Ppp1r14b, Pold2, Nab2, Rps15a-ps6, Slamf7, Slamf8, Cd52, Trav21-dv12, Met, Trav4-3, Sct, Hsh2d,
Nrgn, Gm9493, Zfyve9, Nectin1, Clic5, Sac3d1, Gpr84, Gm9923, Tapbp, Cox8a, Pgp, Ptafr, Ip6k3, H2bc14, Fpr2, Mrgpra2a, H2-K1, Il1rn, Cass4, Gm8355, Ifi35, Neurl1b, Calhm6, Sulf2, Htr1b

Down-regulated or lower (250):
1700028B04Rik, 2310030G06Rik, 9930111J21Rik2, Abcc2, Abcg5, Adam10, Adam1a, Adam9, Adtrp, Afmid, Akap1, Akap10, Alb, Angptl4, Angptl8, Ankrd23, Apoc2l, Arap2, Arg1, Arhgap12, Arhgap18, Arhgap24, Arhgef16, Arhgef4, Arsg,
Atp13a3, B230219D22Rik, B3glct, Bbx, BC048546, Bex1, Bex2, Bmal1, Brox, C3ar1, Cacnb2, Cd300ld, Cd300ld3, Cd38, Cdc14b, Cdc50b, Cdh1, Cela1, Ces1g, Chm, Clock, Cmtm4, Coq8a, Cpne2, Cps1,
Crb3, Csn3, Ctsb, Ctsd, Cttnbp2nl, Cxadr, Cxcr5, Cyp2a5, Cyp2c23, Cyp2c54, Cyp2c67, Cyp2c70, Cyp3a11, Cyp3a13, Cyp3a25, Cyp4a10, Cyp7a1, Cyp7b1, Cysltr1, Dab2, Dcun1d4, Dmtf1, Dmxl1, Dmxl2, Dnajb6-ps,
Dock4, Gpt, Dpp4, Dpy19l4, Dpysl3, Dynlt1-ps1, Ecm1, Ehd3, Elapor1, Elmo3, Elovl6, Enox2, Enpp1, Eogt, Ereg, Etv4, Etv5, F9, Fam13b, Fam20a, Fcrl2, Fga, Frs3, Gab1, Gclc,
Gldc, Gm15280, Gm15429, Gm15470, Gm2026, Gm20683, Gm20695, GM21750, Gm28437, Gm44845, Gm45038, Golm1, Gpcpd1, Gpr146, Gstp1, Gulo, Hacd1, Hamp, Hmox1, Hs2st1, Ighv1-39, Ighv1-59, Ighv1-7, Ighv4-1, Ighv5-9,
Igkv1-122, Igsf11, Insc, Kansl1l, Kmo, Kyat3, Lactb2, Lect2, Lgals4, Maf, Mapk8ip3, Marchf1, Matn2, Mbtps2, Mcoln2, Mctp2, Mia2, Mier1, Mr1, Ms4a14, Mtmr11, Mug3-ps, Mug7-ps, Myo5b, Mysm1,
N4bp2, Naprt, Nfkbiz, Niban1, Nim1k, Nrbp2, Nrep, Ocrl, Ophn1, Osbpl11, Oxr1, P2ry10b, P2ry12, Pam, Pgrmc1, Phkb, Pigg, Pik3c2a, Pitpnc1, Pla2g12b, Plcxd2, Plxnb1, Pnisr, Pou6f1, Pzp2,
Rab11b-ps2, Rab3il1, Raet1d, Ranbp10, Rapgef6, Rarres1, Rasa1, Rb1cc1, Rbsn, Rfk, Ripk4, Rnase4, Rnasel, Rnf170, RP23-145I16.3, Rpl10-ps6, Rrm2b, Rtkn, Rufy2, Secisbp2l, Sema6c, Serinc1, Serinc5, Serpina3k, Spic,
Serpinf1, Spp1, Slc12a6, Slc15a2, Slc22a30, Slc25a36, Slc26a11, Slc30a9, Slc35d2, Slc37a2, Slc39a14, Slc3a1, Slc60a2a, Slco1a1, Slco1b2, Smlr1, Snhg11, Snx13, Sos2, St3gal6, Sucnr1, Sult1d1, Susd1, Syne2, Tasor2,
Tcp11l2, Tead3, Tha1, Tlr4, Tm4sf5, Tmem273, Tmt1a, Tut7, Ubr1, Unc13b, Usp33, Uty, Wwp1, Xiap, Xntrpc, Zbed6, Zdhhc17, Zfp69, Zfp715, Zfp810, Zkscan3, Zmym2, Zmynd11, Zscan18, Zswim6
